# Benztropine (mesylate)_hTERT-HPNE

Organism: Homo sapiens
Source: Harmonizome dataset Tahoe Therapeutics Tahoe 100M Perturbation Atlas
Set type: drug perturbation
Association: gene-drug perturbation associations by differential expression of gene following drug perturbation
Measurement: gene expression by RNA-seq

Benztropine (mesylate) perturbation in hTERT-HPNE cell line (Tahoe Therapeutics)

Increased expression (100):
COL6A3, INHBA, STC1, SERPINE1, CD44, HMGA2, FN1, AKAP12, VEGFA, ATP13A3, SGIP1, NAV1, NALF1, ITGA2, MYH9, FTH1, PRKG1, ADGRB3, PAPPA, MMAB, NDRG1, ADAMTS6, LIMS1, ELL2, PITPNC1,
TFPI, LOXL2, MAP4K4, WNT5A, PDE4D, GLIS3, RAI14, FAM13A, NR3C1, COL6A1, PDE3A, RUNX1, EGFR, COL6A2, MYO10, OSMR, COL5A3, EIF4G2, MEIS1, SMAD3, AHNAK, PHLDA1, GREM1, SASH1, ADAMTS12,
OXR1, DST, PDE8A, ROBO2, NAA16, TGFBI, EEF1A1, P4HA1, RFX8, PLPP3, DCBLD2, NR4A3, PTPN12, NOTCH2, MAGI2, UACA, ABCA1, PABPC1, VEGFC, TPM3, SEPTIN9, FLNA, ITGA11, PPFIBP1, SLC6A6,
LOX, IMMP2L, SMOX, ASPH, EXT1, NT5E, EPAS1, RAD51B, JARID2, ERRFI1, PRKAR1A, SRRM2, PHC2, AGAP1, KIAA1549L, KLF7, MMP12, MMP14, MACF1, ARHGAP21, ATP2B1, SPRED1, FRMD4A, PALM2AKAP2, HAS2

Decreased expression (100):
- VIM (vimentin)
- HSPA5 (heat shock protein family A (Hsp70) member 5)
- TMSB10 (thymosin beta 10)
- HSP90B1 (heat shock protein 90 beta family member 1)
- GAPDH (glyceraldehyde-3-phosphate dehydrogenase)
- FTL (ferritin light chain)
- TPT1 (tumor protein, translationally-controlled 1)
- RPLP1 (ribosomal protein lateral stalk subunit P1)
- CAVIN1 (caveolae associated protein 1)
- LDHA (lactate dehydrogenase A)
- EIF1 (eukaryotic translation initiation factor 1)
- IER3 (immediate early response 3)
- MT2A (metallothionein 2A)
- ADM (adrenomedullin)
- PTMA (prothymosin alpha)
- RPS6 (ribosomal protein S6)
- TM4SF1 (transmembrane 4 L six family member 1)
- GOLGA4 (golgin A4)
- TIMP1 (TIMP metallopeptidase inhibitor 1)
- ERO1A (endoplasmic reticulum oxidoreductase 1 alpha)
- CXCL8 (C-X-C motif chemokine ligand 8)
- RPL34 (ribosomal protein L34)
- RPL35A (ribosomal protein L35a)
- TPM4 (tropomyosin 4)
- RPS24 (ribosomal protein S24)
- MORF4L2 (mortality factor 4 like 2)
- TAF1D (TATA-box binding protein associated factor, RNA polymerase I subunit D)
- LMNA (lamin A/C)
- KDM3A (lysine demethylase 3A)
- RPS19 (ribosomal protein S19)
- GNAS (GNAS complex locus)
- RPL31 (ribosomal protein L31)
- HDLBP (high density lipoprotein binding protein)
- ACTG1 (actin gamma 1)
- WSB1 (WD repeat and SOCS box containing 1)
- POTEF (POTE ankyrin domain family member F)
- S100A6 (S100 calcium binding protein A6)
- RPL32 (ribosomal protein L32)
- CLINT1 (clathrin interactor 1)
- VDAC1 (voltage dependent anion channel 1)
- FUS (FUS DNA/RNA binding protein)
- RRBP1 (ribosome binding protein 1)
- RPL37A (ribosomal protein L37a)
- S100A10 (S100 calcium binding protein A10)
- BTG1 (BTG anti-proliferation factor 1)
- HILPDA (hypoxia inducible lipid droplet associated)
- CALR (calreticulin)
- RPLP0 (ribosomal protein lateral stalk subunit P0)
- CALM2 (calmodulin 2)
- P4HA2 (prolyl 4-hydroxylase subunit alpha 2)
- MARCKS (myristoylated alanine rich protein kinase C substrate)
- RAB2A (RAB2A, member RAS oncogene family)
- RBM39 (RNA binding motif protein 39)
- SLC25A36 (solute carrier family 25 member 36)
- HNRNPH1 (heterogeneous nuclear ribonucleoprotein H1)
- ARIH1 (ariadne RBR E3 ubiquitin protein ligase 1)
- CD63 (CD63 molecule)
- HLA-B (major histocompatibility complex, class I, B)
- RPL9 (ribosomal protein L9)
- NOP58 (NOP58 ribonucleoprotein)
- HMGB2 (high mobility group box 2)
- RPL23 (ribosomal protein L23)
- RPL8 (ribosomal protein L8)
- RPL11 (ribosomal protein L11)
- CALM1 (calmodulin 1)
- RPS5 (ribosomal protein S5)
- LMAN1 (lectin, mannose binding 1)
- RPL12 (ribosomal protein L12)
- RPLP2 (ribosomal protein lateral stalk subunit P2)
- PKM (pyruvate kinase M1/2)
- RPL4 (ribosomal protein L4)
- RPL27A (ribosomal protein L27a)
- HMGA1 (high mobility group AT-hook 1)
- RPL26 (ribosomal protein L26)
- WDR45B (WD repeat domain 45B)
- PNRC1 (proline rich nuclear receptor coactivator 1)
- ARF1 (ARF GTPase 1)
- LOC112694756 (uncharaterized LOC112694756)
- AP3B1 (adaptor related protein complex 3 subunit beta 1)
- ABL2 (ABL proto-oncogene 2, non-receptor tyrosine kinase)
- RAB7A (RAB7A, member RAS oncogene family)
- ITGB1 (integrin subunit beta 1)
- FAM162A (family with sequence similarity 162 member A)
- HSP90AA1 (heat shock protein 90 alpha family class A member 1)
- RPL30 (ribosomal protein L30)
- RPS20 (ribosomal protein S20)
- SLC39A14 (solute carrier family 39 member 14)
- RBPJ (recombination signal binding protein for immunoglobulin kappa J region)
- RNF145 (ring finger protein 145)
- SOD2 (superoxide dismutase 2)
- RPS16 (ribosomal protein S16)
- HBP1 (HMG-box transcription factor 1)
- SEC24D (SEC24 homolog D, COPII component)
- SEPTIN2 (septin 2)
- HNRNPC (heterogeneous nuclear ribonucleoprotein C)
- RLF (RLF zinc finger)
- SCD (stearoyl-CoA desaturase)
- TCEAL9 (transcription elongation factor A like 9)
- RPL7A (ribosomal protein L7a)
- SPDYA (speedy/RINGO cell cycle regulator family member A)
